Organism: Homo sapiens
Source: Harmonizome dataset LINCS L1000 CMAP Signatures of Differentially Expressed Genes for Small Molecules
Set type: small molecule perturbation
Association: gene-small molecule associations by differential expression of gene following small molecule perturbation
Measurement: gene expression by L1000 assay

Increased expression (54):
- 1060P11.3
- ABHD2 (abhydrolase domain containing 2, acylglycerol lipase)
- ALCAM (activated leukocyte cell adhesion molecule)
- ALDH1A1 (aldehyde dehydrogenase 1 family member A1)
- ALDH5A1 (aldehyde dehydrogenase 5 family member A1)
- APOD (apolipoprotein D)
- BHLHE40 (basic helix-loop-helix family member e40)
- C1QA (complement C1q A chain)
- C1QB (complement C1q B chain)
- CD163 (CD163 molecule)
- COL1A2 (collagen type I alpha 2 chain)
- CXCR4 (C-X-C motif chemokine receptor 4)
- DAPK1 (death associated protein kinase 1)
- EGR1 (early growth response 1)
- EIF5A (eukaryotic translation initiation factor 5A)
- FLRT2 (fibronectin leucine rich transmembrane protein 2)
- GLUL (glutamate-ammonia ligase)
- HOPX (HOP homeobox)
- HPGD (15-hydroxyprostaglandin dehydrogenase)
- IFI6 (interferon alpha inducible protein 6)
- IFITM2 (interferon induced transmembrane protein 2)
- IGFBP2 (insulin like growth factor binding protein 2)
- IL1B (interleukin 1 beta)
- ISG15 (ISG15 ubiquitin like modifier)
- LAPTM5 (lysosomal protein transmembrane 5)
- LGALS9 (galectin 9)
- LGR5 (leucine rich repeat containing G protein-coupled receptor 5)
- LTBP3 (latent transforming growth factor beta binding protein 3)
- MAN1A1 (mannosidase alpha class 1A member 1)
- MAOA (monoamine oxidase A)
- MAP7 (microtubule associated protein 7)
- MTUS1 (microtubule associated scaffold protein 1)
- MYO5C (myosin VC)
- NDRG2 (NDRG family member 2)
- NRN1 (neuritin 1)
- NTS (neurotensin)
- PECAM1 (platelet and endothelial cell adhesion molecule 1)
- PIR (pirin)
- PRAME (PRAME nuclear receptor transcriptional regulator)
- PRR7 (proline rich 7, synaptic)
- PSPH (phosphoserine phosphatase)
- RBP1 (retinol binding protein 1)
- RNASE1 (ribonuclease A family member 1, pancreatic)
- S100A9 (S100 calcium binding protein A9)
- SNX10 (sorting nexin 10)
- STEAP1 (STEAP family member 1)
- STEAP3 (STEAP3 metalloreductase)
- SULT1A1 (sulfotransferase family 1A member 1)
- SYT1 (synaptotagmin 1)
- TFPI2 (tissue factor pathway inhibitor 2)
- TMEM230 (transmembrane protein 230)
- TPD52 (tumor protein D52)
- VSIG4 (V-set and immunoglobulin domain containing 4)
- WNT5A (Wnt family member 5A)

Decreased expression (57):
ABL1, ADO, ADRB2, AURKA, AURKB, CCL5, CCNF, CCNG2, CD24, CDCA4, CEBPD, CGRRF1, CXCL13, CXCL2, DDIT4, DNAJB1, DYRK2, DYRK3, EIF5, EPHA3, FOSL2, FZD7, GATA3, GREM1, HAS2,
HERPUD1, HMOX1, HNRNPDL, HOXA5, IGL, JCHAIN, JMJD6, KDM3A, KLHL9, KRT14, PDGFA, PEG10, PFKFB3, PLK2, RPP38, S100A10, S100A2, SLC30A1, SLC38A1, SLC5A3, SOX4, STK17A, SUV39H1, TARP, TGFBR3,
TLR4, TNPO1, TSC22D2, TSC22D3, UGDH, XBP1, ZFP36L2

Gene list: BRD-K43389698_BMS-387032_HME1_3_h_0.04_um
